Organism: Homo sapiens
Source: Harmonizome dataset LINCS L1000 CMAP Signatures of Differentially Expressed Genes for Small Molecules
Set type: small molecule perturbation
Association: gene-small molecule associations by differential expression of gene following small molecule perturbation
Measurement: gene expression by L1000 assay

Increased expression (74):
CYP51A1, NSDHL, NEBL, COLEC12, DDIT4, CDK14, ABHD4, CAPG, WIPI1, HMGCR, INSIG1, ACAT2, ELOVL5, FDPS, TPM4, LDLR, SULF1, NCF2, EBP, PITPNC1, FDFT1, ACKR3, LPIN1, INHBA, ENO2,
RETREG1, ANKRD10, SLC2A6, SREBF2, NUPR1, ALDH3A2, SQLE, LSS, ELOVL6, SLC7A11, GSTA4, SCD, IGFBP3, HSD17B7, ALDOC, IL32, TPD52, RGS2, SCNN1A, RELB, MSMO1, STXBP1, IDI1, OPTN, ERG28,
CLIC4, DHCR24, CDKN1A, SERPINA1, RASGRP1, SNCA, RUBCNL, AARS1, FADS2, ACLY, FADS1, FRY, CAMK2N1, FBN2, GUSBP3, NPIPB3, GDI1, HMGCS1, DHCR7, SC5D, GLUL, ADIPOR1, 1060P11.3, TMEM97

Decreased expression (61):
ADIRF ASPM AURKA BST2 BUB1 BZW2 CBR3 CCNA2 CCNB2 CDC20 CDCA8 CDKN3 CENPA CENPE CENPF CKS2 DLGAP5 EBNA1BP2 EIF5B FBLN5 GSTM3 GTPBP8 GTSE1 H2BC12 H2BC12L
H2BC6 H2BC9 H4C3 HMMR HSP90AA1 IGF1R IGFBP7 IMPDH2 KIF14 KIF18A KIF20A KIF2C MKI67 MXRA8 NCAPG NDC80 NPY1R NUP93 PBK PLK1 PLS3 PRDX4 PRKCB PTTG1 PWP1
RCC1 SPARCL1 SPDL1 SPINK2 TACC3 TFPI TOP2A TSPYL5 TTK UBE2C UBE2S

Gene list: BRD-K17140735_-666_VCAP_24.0_h_11.1_um
